PTPN22
Homo sapiens, Harmonizome dataset LINCS L1000 CMAP CRISPR Knockout Consensus Signatures

protein tyrosine phosphatase, non-receptor type 22 (lymphoid). This gene encodes of member of the non-receptor class 4 subfamily of the protein-tyrosine phosphatase family. The encoded protein is a lymphoid-specific intracellular phosphatase that associates with the molecular adapter protein CBL and may be involved in regulating CBL function in the T-cell receptor signaling pathway. Mutations in this gene may be associated with a range of autoimmune disorders including Type 1 Diabetes, rheumatoid arthritis, systemic lupus erythematosus and Graves' disease. Alternatively spliced transcript variants encoding distinct isoforms have been described. [provided by RefSeq, Mar 2009] (NCBI Entrez Gene Database, 26191)

Link: https://ncbi.nlm.nih.gov/gene/26191
Set type: gene perturbation
Association: gene-gene associations by differential expression of gene A following perturbation of gene B
Measurement: gene expression by L1000 assay

Increased expression (250):
LYZ, CSTA, HS2ST1, DKK1, CXCL8, XIC, NFATC3, AQP3, PHLDA1, TACSTD2, RRS1, LPAR6, S100A9, GAPDH, CCL20, EIF2S3, SLC4A1, RPS5, SERPINB2, PTK2, MT1F, S100A10, SNHG32, HBB, CITED2,
GNLY, S100A12, MT1G, S100P, NKG7, RPL36, SMC1A, PEG3, LYPD1, CSGALNACT1, ALAS2, CSRP3, CPVL, CASP2, LCN2, FCN1, CD3D, TESC, UBE2E3, AFP, LGALS3, PNO1, ANXA1, ALOX5AP, ERGIC2,
XCL1, HACD1, TCN1, S100A8, VCAM1, TNFRSF12A, REEP5, CXCL5, SNCA, CD59, PPBP, MT1H, NMB, CYTL1, PRMT1, IL6ST, IGFBP1, TNFSF10, CCNB1IP1, AHSP, MPO, MT1HL1, CASP8, IL1RAP, NHS,
RAB32, ANXA2P2, TFPI, RIOX2, TGFBI, RELB, NIBAN1, MXRA7, KDM6A, CYP1A1, PDLIM2, RRAS2, CCL5, CLDN1, DARS1, GUCY2C, FOXC1, KRT5, HIKESHI, MT2A, AK4, GYPC, C7, SINHCAF, METRN,
ARID4A, LTB, SELENOF, BCHE, ABCG2, MT1X, ARPC3, RBMS1, GNG5, BAG2, PRKD1, GZMK, GPR65, ITGA6, UPK1B, LY6D, EIF2S2, CD3E, RNASE2, MAL, CHPT1, DCBLD2, ITK, SERPINA1, MMP1,
MAMLD1, SPRR1B, NQO1, KLRB1, CFI, SLC35G2, S100A2, PLBD1, FGFBP1, LPP, CDH2, PI3, SLC39A4, PPP1R3C, WT1, FZD6, SERPINB1, FJX1, PPM1H, GFUS, DRC9, STK17A, KYNU, PRNP, ZZZ3,
CSGALNACT2, MS4A3, AIF1, EAPP, PITX3, ODC1, S100A11, SAT1, FPGS, NR2F2, RNASET2, SCAND1, EIF3H, IFI44, TMEM14B, LGALS13, OAT, ANXA3, NAB1, CST4, XRCC5, CNIH1, RPL35A, KCNJ15, APOA1,
F2R, RETN, XPO7, ERAP2, IL2RG, RNF11, MRPS16, TCTN3, CTBS, POLE3, IL2RB, LZTS3, CST1, SSR3, ASAP1, CETN2, KCNJ16, MICB, ABCC3, ASPH, C1QBP, SF3B1, KRT10, HBD, STEAP1,
TPM4, UCHL3, NUTF2, ZDHHC6, DHRS2, EIF3M, PRF1, RNASE3, ZNF7, CASP4, KLRK1, MNAT1, SH3GLB1, LST1, BCL2A1, ASGR2, PAN2, ORC4, GLS, EIF5A, HOMER1, NRN1, MRPL33, KRT6A, CEACAM6,
CTSW, MOXD1, CYP4F3, CEACAM8, COLEC11, RAB5IF, PDCD2, AHSG, CCNC, NDUFB5, MT1E, CNN2, NHERF1, PLS3, SPATS2L, HTRA1, MICA, NPM3, KRT13, TRIM16, POLR1D, OSTM1, SP140L, GZMA, RPA3

Decreased expression (250):
MAP7, WDR7, KDM5D, RPS4Y1, EIF1AY, FIS1, GAL, TFF3, AZGP1, ADH1B, EPB41L3, KIAA0930, HMGCS2, STAT3, PDGFRL, TCF4, SFRP4, MAP3K5, STMN2, DPYSL2, SLC26A2, DDX3Y, JCHAIN, LAMP3, NTRK2,
PCK1, GUSB, TMSB15A, RTN2, ACADVL, IRS2, SCGB1D2, TTC39A, EEF1A2, HLA-DQA1, COLEC12, RCAN2, GUCY1A1, OLFM1, CHI3L1, NEFH, LIMCH1, TIMP3, RAPGEF5, UGT2B17, TLE4, SIDT2, RGS5, CYB5R2, PBX3,
ATP1A2, TMEM176B, AKR7A2, APLP2, ZCCHC2, IGFBP6, MLPH, KCNJ2, RPS6KA2, CHAC1, PMP22, OSBPL1A, SLAMF7, SEMA6A, ANO1, SLC26A3, ARHGAP44, DAAM2, HERC2, FBLN1, TCTA, SCGB2A2, CD36, PTN, VPS4B,
INA, ALDH3A2, NRCAM, NPEPL1, SYBU, DCLK1, ADH1C, PDGFRA, EGR3, MEG3, COBL, SCGB2A1, ATP8A1, PTPRD, LPAR1, BTBD3, TRRAP, WARS1, ADAR, BASP1, ENPP2, TWIST1, ETS2, PLCB4, MGLL,
NEFM, RND3, MTCL1, GRIA2, ELMO1, PLXND1, WEE1, SERPING1, ATP9A, CPT1A, RET, APLP1, CACNA2D2, VAMP1, A2M, MCM5, ELAPOR1, SLC1A3, RTN1, CBX1, ZBED1, NNMT, NID2, EGR2, PLEKHM1,
DDAH1, AREG, SDHAP1, EPB41L2, ABCA5, SLIT2, FOXM1, MMP2, TFF1, PDGFD, ETFDH, CIT, PRPF8, ANOS1, NFATC1, GAB2, ARID1A, DCTN1, ASS1, RBM6, ALAS1, SEZ6L2, ATP6V0A1, THEMIS2, PRKAR2B,
CLIC5, FLT1, SECISBP2L, ENPP4, NOTCH1, PIEZO2, ELN, TBX3, VPS35L, PLCXD1, NID1, ASPA, PLPP3, NFASC, RAB40B, CYTH1, CRABP1, TRIB3, MAGED1, NDRG4, CPB1, NSF, LYN, GREM1, MYO5C,
MEF2C, SAMSN1, KCNS3, SPINK1, CUX2, ADGRF5, SIK1, UBR4, SYT1, CNTNAP2, CD81, CD40, HTATSF1, TULP4, TRAF5, PCOLCE, USP9Y, SYNE2, SLCO4A1, HTATIP2, PAFAH1B1, EHD3, TENM3, TPD52, RAB8A,
ZNF423, KLF4, LGR5, KIF16B, CBX5, MYO1D, NETO2, SOCS2, PTGDR, PDE4DIP, OLFML2A, QDPR, MYB, RARRES2, NBL1, SHOX2, AGTR1, TOP2A, TBC1D12, PPFIA1, SLC29A1, AGR2, NCOR2, AGAP1, ACO2,
L1CAM, AKAP9, DNMT3A, TFAP2C, SLC27A3, CALCA, GTF3C1, CPM, ALPL, CIAO3, CD38, RNASE1, TENT4A, DST, SEMA3C, MAGI2, PDZD2, SDHA, SKP2, CHGB, GRK3, NR4A1, ZNF532, HSD17B2, PGAP4
